Organism: Homo sapiens
Source: Enrichr library RNAseq Automatic GEO Signatures Human
Set type: genes differentially expressed between conditions of a GEO RNA-seq study

Up-regulated or higher (250):
ABCA3, ABCC6, ABHD5, ABHD6, ADAMTS13, ADGRG1, ADPRHL1, AGT, AMDHD2, ANGPTL4, ANKRD10, ANKRD46, AP000275.65, APH1B, AQP1, ARID3A, ARL2BP, ARL4C, ASPN, ASPRV1, ATP13A2, ATP6V1G2-DDX39B, ATXN7L3B, B4GAT1, BAMBI,
BDKRB2, BMF, BTG2, C12orf76, C17orf58, C22orf39, C4A, C4B_2, C5AR1, CASTOR3P, CATSPERG, CCDC102B, CCDC40, CCL25, CFAP53, CFH, CH507-42P11.8, CH507-9B2.1, CHRNA1, CILP, CKB, CLDN4, CMPK2, CMTM3, CNIH3,
COL24A1, CPA4, CPT2, CSGALNACT1, CUL7, CXCL10, CXCL11, CYP1B1, CYP26B1, CYP2D6, CYTH2, DASS-161H22.6, DCBLD2, DCP2, DDX60, DIRAS3, DNAAF11, DNAAF19, DNAI7, DNAJB5, DRAXIN, DRC4, DUSP4, EFNA3, ENO2,
FAIM2, FAM234B, FANK1, FBLN2, FBXO36, FCGBP, FLVCR2, FRMD5, FUCA1, GAA, GABPB2, GALNT11, GALNT15, GCNT2, GDF11, GDF5, GGT5, GNG2, GPSM2, GPX3, H2AC19, H2AC6, H2BC11, H2BC21, H2BC4,
H2BC8, H3C10, H3C6, H4C5, H4C8, HERC6, HOXB4, HOXB7, HOXB8, HSD11B1L, ICOSLG, ID1, IFI27, IFI44, IFI44L, IFI6, IFIT1, IFIT3, IFITM1, ING3, IRF9, ITGB5, ITGB8, JUP, KAT14,
KCND2, KIAA1755, KLHL4, LAMB3, LIG1, LMBR1L, LRRC27, LRRC4, LRRC57, LURAP1L, MAP2K6, MAP3K12, MAPK13, MARCHF9, MATCAP1, MEDAG, MGAT4B, MOXD1, MT1E, MT1F, MT1G, MT1X, MTMR11, MTUS1, MX1,
MX2, MYLIP, NAP1L5, NES, NGFR, NNAT, NOTUM, NR2F1, NREP, NT5E, OAS2, OAZ2, P4HA3, PARP9, PBX2, PCDHB14, PCDHB7, PDGFB, PDLIM3, PDXP, PDZK1, PEX11B, PGK1, PHLDA1, PIK3R3,
PKIA, PLAT, PLAU, PLK3, PLXNB1, POSTN, PPP1R3C, PPP2R5B, PPT2, PRKN, PSG1, PSG4, PSG5, PTGIR, RAB15, RELT, RGL2, RNF170, ROPN1L, RP1-34B20.21, RP5-1187M17.10, RSAD2, RTL5, S100A1, SAMHD1,
SCG2, SDK1, SECISBP2, SESN1, SFXN3, SLC14A1, SLC16A6, SLC25A13, SLC26A11, SMIM3, SNAI1, SNAP25, SNN, SOCS2, SOCS3, SP6, SPA17, SPRYD3, SRPX2, SSPOP, ST3GAL5, STAG3L1, STN1, STRADB, STX1B,
SVIP, SYTL4, SYTL5, TESK2, TEX9, TGFBI, TGM2, THBD, TIPE3, TMC7, TMEM170A, TMEM35A, TMEM63B, TMOD1, TNFSF10, TOR2A, TRIB2, TRIM41, TRIM69, TSPAN6, UBAP1L, USP18, VASH1, WNT9A, ZBTB18

Down-regulated or lower (250):
ABCB10, ABHD4, AC009133.22, ACAN, ACTA2, ACTG2, ADAMTS1, ADM2, AHNAK, AJUBA, AL135787.1, AL358113.1, ALDH1B1, ALDH5A1, ALDOC, AMIGO2, AMOTL2, ANXA8L1, APIP, ARHGEF2, ARPIN, ATOH8, C11orf24, CAPN5, CCN1,
CCN4, CCNA2, CCND2, CD274, CD4, CDC42, CDC42SE2, CEMIP, CENPQ, CHAC1, CHMP1B, CHMP2B, CLDN11, CMAS, CMKLR2, CNN2, COL15A1, COL5A3, CORIN, CORO1C, CORO2A, CPXM1, CREB3L1, CSF1, CTDSP2,
CTSC, CTSK, CXCL12, DAP, DCN, DGCR2, DHCR24, DHCR7, DKK1, ECHDC3, EFNB1, EFS, EI24, EIF2S3, EPPK1, EXOC2, EXT1, EXTL3, F2RL2, F3, FADS1, FADS2, FBXO27, FBXO8, FECH,
FERMT2, FOXF2, FYTTD1, FZD8, GALNS, GBP1, GINM1, GIPC1, GJA3, GLE1, GLI1, GM2A, GPC1, GPT2, GREM1, GSAP, H6PD, HDIP1, HERPUD1, HVCN1, ICAM5, IDH2, IGF2, IGFBP3, IL34,
INHBE, INSIG1, IRAG1, ITGB1, ITGB1P1, ITPRIP, JAZF1, JPH2, KCNE4, KCTD14, L3HYPDH, LASP1, LBH, LDLR, LIMD1, LIMS1, LMOD1, LONRF1, MAGED2, MAOA, MASP1, MAST3, MATN3, MEF2D, MEGF6,
MICB, MOCS1, MOSPD2, MYD88, MYO1C, MYRF, NAGPA, NANP, NCAPD2, NCKAP5L, NCOA7, NFE2L1, NIBAN1, NLRX1, NPAS1, NPTX1, NRARP, NRCAM, NTN4, NUDT11, NUDT15, NUDT5, NUMBL, NYAP1, OPN3,
OSTF1, OXTR, P2RX5, PAM, PAPSS2, PCK2, PDCD1LG2, PELI2, PFKP, PHKB, PLEKHG2, PLEKHG3, PLEKHM1, PLOD1, POFUT1, PPME1, PPT1, PREPL, PRKD1, PSAT1, PTER, PTGS1, PTP4A2, PTPRN, RAB12,
RAB38, RARG, RCN1, RGS4, RHOJ, RNF130, RP1-152L7.5, S1PR5, SDHD, SELPLG, SEMA3A, SEPTIN9, SERPINE1, SH3BP4, SKP2, SLC1A1, SLC1A4, SLC2A1, SLC2A3, SLC30A7, SLC39A9, SLC44A2, SLC6A9, SLC7A2, SLC8B1,
SND1, SNX18, SOD2, SPDYE2, SPOCD1, SPRING1, SREBF2, SRF, ST6GALNAC3, STARD4, STK40, SUCLA2, SUPT16H, SUSD1, SWAP70, SYNE3, SYNPO, SYT1, TAP1, TBC1D13, TES, TMEM109, TMEM119, TMEM130, TMEM154,
TMEM168, TMEM255B, TMEM45A, TMEM47, TMEM64, TNFAIP2, TNNT2, TP53, TPST2, TRIM16, TSKU, TSNAX, TSPAN9, TTYH2, UBAC2, UFM1, UGDH, ULBP1, UNG, UPF3A, VCAM1, WWP2, XPO6, ZDHHC7, ZNF185

Gene set: Hepatic Stellate Gipc Contribution GSE151250 1
Study: GSE151250
